Organism: Homo sapiens
Source: DSigDB
Evidence: expression signature from Connectivity Map microarrays

Down in MCF7 cells (5):
APP H2AZ2 KIF11 LINC00273 MTO1

Up in MCF7 cells (2):
CABP1, FUT6

Compound: exemestane
